Organism: Rattus norvegicus
Source: Enrichr library Drug Perturbations from GEO
Set type: genes differentially expressed after treatment with a drug or compound
Resource: http://www.ncbi.nlm.nih.gov/geo/

Up-regulated or higher (490):
A2m, Aadat, Abca1, Abcc3, Abi3, Acadl, Ace, Acot1, Acp5, Adamts1, Adamtsl4, Adgre1, Adrb2, Ahnak, Aif1, Alox5ap, Angptl4, Anxa3, Apobec1, Arhgap11a, Arhgap24, Arhgap4, Arhgap9, Arhgdib, Arl11,
Arpc1b, Aspg, Aspm, Atf3, Aurka, Aurkb, Axl, Bcl2l12, Bgn, Bin2, Birc5, Blnk, Btk, Bub1b, C1qa, C1qb, C1qc, C1qtnf5, C1r, C1s, C2, C3, C4a, C5ar1, Ca3,
Calca, Capg, Carhsp1, Cavin3, Ccdc93, Ccl2, Ccl3, Ccl4, Ccl6, Ccl7, Ccn2, Ccna2, Ccnb1, Ccnb2, Cd14, Cd180, Cd300a, Cd37, Cd44, Cd48, Cd53, Cd63, Cd68, Cd74, Cd86,
Cdca3, Cdca8, Cdk1, Cdkn1a, Cdkn3, Celsr1, Cfd, Cfh, Ch25h, Chdh, Chi3l1, Ckap2, Cks2, Clec12a, Clec4a1, Clec4a3, Clec7a, Clic1, Cln5, Cmtm3, Cmtm6, Cmtm7, Cndp1, Cnpy3, Col3a1,
Col6a2, Cp, Crhbp, Crip1, Csf1r, Csf2ra, Csf3r, Ctsc, Ctsd, Ctsh, Ctsk, Ctsz, Cttnbp2nl, Cux1, Cxcl16, Cyba, Cybb, Cyp2d1, Ddah1, Ddr1, Dnase2, Dok1, Dtx3l, Ect2, Efemp2,
Ehd2, Emilin1, Emp1, Emp3, Espl1, Eva1b, Evi2b, Fabp5, Fabp7, Fam111a, Fbln2, Fcer1g, Fcgr1a, Fcgr2b, Fcgr3a, Fcrl2, Fermt3, Fes, Fgd2, Fgfrl1, Fgl2, Fgr, Fhl3, Fhod1, Fkbp10,
Flna, Flnc, Fmod, Fn1, Folr2, Fos, Foxj1, Fuca1, Fxyd2, Fxyd3, Fxyd5, Gadd45a, Gadd45g, Gal, Gbp2, Gcnt1, Glipr1, Glycam1, Gmfg, Gna15, Gngt2, Golm1, Gpd1, Gpnmb, Gpr34,
Gpr84, Gpsm3, Gpx1, Gpx7, Grifin, Grn, Grxcr1, Gsap, Gusb, H19, HIST1H4B, Hck, Hcls1, Hcst, Hmgb2, Hmgcs2, Hmox1, Hopx, Hspa2, Hspb1, Hspb8, Icam1, Id3, Ifi27l2a, Ifi30,
Ifitm1, Ifitm2, Ifitm3, Ifngr1, Igfbp2, Igsf6, Il10rb, Il13ra1, Il17ra, Il18, Inpp5d, Irf8, Islr, Itgal, Itgam, Itgb2, Itgb3, Kcnk13, Kcnn4, Kif18b, Kif22, Kifc1, Klhl6, Klk6, Knstrn,
Kpna2, Laptm5, Lcn2, Lcp1, Lcp2, Lgals1, Lgals3, Lgals3bp, LOC100362543, Card11, LOC100365106, LOC100365118, LOC100910973, LOC363715, Fcgr2al1, 2810025M15Rikl, LOC684841, Tcim, LOC687856, LOC688090, Tmc6, Lpxn, Lrg1, Lsp1, Lst1,
Ltbr, Ltc4s, Lum, Lxn, Ly86, Ly96, Lyl1, Lyn, Lyz2, Maff, Mall, Mapkapk3, Mcm2, Mcm3, Mcm5, Mcm6, Mdfic, Mef2c, Mfap4, Mfrp, Ifgga2l1, Vsir, Mgp, Mgst1, Mgst2,
Mki67, Mmp19, Mmp9, Moxd1, Mrc1, Ms4a6bl1, Msn, Mt1a, Mt2, Mustn1, Mvp, Mxra8, Myl12a, Myl9, Myo1e, Myo1f, Mzt2, Naaa, Naglu, Ncan, Ncf4, Nckap1l, Nek6, Nes, Nfe2l2,
Nfkbia, Niban2, Ninj1, Nol3, Npc2, Npl, Npy, Nqo1, Nt5dc2, Nuf2, Nusap1, Olfml3, Oplah, Otulinl, P2ry6, Nupr1, Papss2, Pbk, Pclaf, Pdgfc, Pdlim2, Pdlim4, Pdpn, Penk, Pf4,
Pgghg, Phyhd1, Piezo1, Pimreg, Pla2g4a, Plau, Pld4, Plek, Plekha4, Plin2, Plin3, Plin4, Plp2, Plxnb2, Pmepa1, Pnoc, Postn, Ppic, Ppp1r18, Ppp1r36, Prc1, Prelp, Prkcd, Pros1, Psmb8,
Psmb9, Ptbp1, Ptgfrn, Ptpn18, Ptpn6, Ptprc, Pttg1, Pycard, Rab13, Rab32, Rac2, Racgap1, Rarres1, Rassf4, Rbm47, Rbms1, Rbp1, Ret, Rexo4, RGD1309362, C8h11orf71, Rhbdf2, Rhoc, Rig1, Ripk3,
Rnaset2, Rras, Rrm2, RT1-A3, RT1-Da, RT1-DMa, RT1-DMb, RT1-T24-4, Runx1, S100a10, S100a11, S100a13, S100a3, S100a4, S100a6, S1pr3, Sall1, Sapcd2, Sbno2, Scamp2, Scn7a, Scpep1, Sdf2l1, Serpina3n, Serpinb1a,
Serpinf1, Serping1, Sh2b2, Shc1, Skap2, Sla, Slamf9, Slc15a3, Slc18a3, Slc2a5, Slc37a2, Slc39a1, Slc7a7, Slfn9, Slpi, Smoc1, Smpdl3a, Sncg, Sostdc1, Sparc, Spc25, Sphk1, Spp1, Ssc5d, St14,
Stab1, Stac2, Stat3, Stbd1, Sting1, Stk10, Stom, Syk, Tagln, Tagln2, Tbxas1, Tcf19, Tcn2, Tep1, Tes, Tgfb1, Tgfbi, Tgif1, Tifab, Timp1, Tinagl1, Tnfaip8l2, Tk1, Tlr2, Tlr7,
Tm6sf1, Tmbim1, Tmem100, Tmem176a, Tmem176b, Tmem252, Tmem35b, Tmem37, Tmsb15b2, Tnc, Tnfrsf12a, Tnfrsf1a, Tnfsf4, Top2a, Tor3a, Tp53i3, Tpm4, Trem2, Trh, Trim25, Tspo, Ttr, Tubb6, Txnip, Tyrobp,
Ube2c, Ube2l6, Ugt1a7c, Unc93b1, Vamp8, Vasp, Vat1, Vav1, Vbp1, Vgf, Vim, Vwa1, Vwf, Zfp36, Zfp703

Down-regulated or lower (110):
- Hba-a3 (hemoglobin alpha, adult chain 3)
- LOC100363441
- Snhg11 (small nucleolar RNA host gene 11)
- Cc2d2a (coiled-coil and C2 domain containing 2A)
- Trhde (thyrotropin-releasing hormone degrading enzyme)
- LOC100363855
- Alas2 (5'-aminolevulinate synthase 2)
- Syt1 (synaptotagmin 1)
- Alox15 (arachidonate 15-lipoxygenase)
- Htr5b (5-hydroxytryptamine (serotonin) receptor 5B)
- Idi1 (isopentenyl-diphosphate delta isomerase 1)
- Mtus2 (microtubule associated scaffold protein 2)
- Hbb-bt (hemoglobin, beta adult t chain)
- Nhlh1 (nescient helix loop helix 1)
- Klk8 (kallikrein related-peptidase 8)
- Gzmm (granzyme M)
- Lhx9 (LIM homeobox 9)
- Cdc25b (cell division cycle 25B)
- Lamp5 (lysosome associated membrane protein 5)
- Apoc1 (apolipoprotein C1)
- Zfp597 (zinc finger protein 597)
- Kank4 (KN motif and ankyrin repeat domains 4)
- Slc24a2 (solute carrier family 24 member 2)
- Zcchc7 (zinc finger CCHC-type containing 7)
- HBA1
- Dgkg (diacylglycerol kinase, gamma)
- Epb41l3 (erythrocyte membrane protein band 4.1-like 3)
- Scd (stearoyl-CoA desaturase)
- Clmp (CXADR like cell adhesion molecule)
- Pclo (piccolo (presynaptic cytomatrix protein))
- Cyld (CYLD lysine 63 deubiquitinase)
- Pip5kl1 (phosphatidylinositol-4-phosphate 5-kinase-like 1)
- Lin7b (lin-7 cell polarity scaffold B)
- Hbb-b1 (hemoglobin, beta adult major chain)
- RT1-CE16 (RT1 class I, locus CE16)
- Shisa7 (shisa family member 7)
- Npy1r (neuropeptide Y receptor Y1)
- Nts (neurotensin)
- Cst6 (cystatin E/M)
- Usp31 (ubiquitin specific peptidase 31)
- Adam4l1 (a disintegrin and metallopeptidase domain 4-like 1)
- Wfs1 (wolframin ER transmembrane glycoprotein)
- Amph (amphiphysin)
- Cwc25 (CWC25 spliceosome associated protein)
- Matk (megakaryocyte-associated tyrosine kinase)
- Olfm3 (olfactomedin 3)
- Myom2 (myomesin 2)
- Dlgap4 (DLG associated protein 4)
- LOC100912093
- Ryr3 (ryanodine receptor 3)
- Tmem215 (transmembrane protein 215)
- Chrd (chordin)
- Thpol1 (thrombopoietin like 1)
- Scn3b (sodium voltage-gated channel beta subunit 3)
- Fcho2 (FCH and mu domain containing endocytic adaptor 2)
- Fxyd7 (FXYD domain-containing ion transport regulator 7)
- Kctd4 (potassium channel tetramerization domain containing 4)
- Rasd2 (RASD family, member 2)
- Cpne4 (copine 4)
- Arg1 (arginase 1)
- Tle2 (TLE family member 2, transcriptional corepressor)
- Inhbb (inhibin subunit beta B)
- Lpl (lipoprotein lipase)
- Nrip1 (nuclear receptor interacting protein 1)
- Atp2b1 (ATPase plasma membrane Ca2+ transporting 1)
- Shprh (SNF2 histone linker PHD RING helicase)
- Mir29c (microRNA 29c)
- LOC100125371
- Frg1 (FSHD region gene 1)
- Kcnd2 (potassium voltage-gated channel subfamily D member 2)
- Dusp9 (dual specificity phosphatase 9)
- Fibcd1 (fibrinogen C domain containing 1)
- Fdft1 (farnesyl diphosphate farnesyl transferase 1)
- Dgkb (diacylglycerol kinase, beta)
- Tlcd1 (TLC domain containing 1)
- Catsperz (catsper channel auxiliary subunit zeta)
- Plk5 (polo-like kinase 5)
- Thsd7b (thrombospondin type 1 domain containing 7B)
- Ttpa (alpha tocopherol transfer protein)
- Insig1 (insulin induced gene 1)
- Mzt1 (mitotic spindle organizing protein 1)
- Sacs (sacsin molecular chaperone)
- Phlda2 (pleckstrin homology-like domain, family A, member 2)
- Grm7 (glutamate metabotropic receptor 7)
- Ano3 (anoctamin 3)
- Chic1 (cysteine-rich hydrophobic domain 1)
- Ltk (leukocyte receptor tyrosine kinase)
- Sult1d1 (sulfotransferase family 1D, member 1)
- Nkiras1 (NFKB inhibitor interacting Ras-like 1)
- Kcnip2 (potassium voltage-gated channel interacting protein 2)
- Itpr1 (inositol 1,4,5-trisphosphate receptor, type 1)
- Gdf10 (growth differentiation factor 10)
- Nmb (neuromedin B)
- LOC100366119
- Ca11 (carbonic anhydrase 11)
- Kcnk4 (potassium two pore domain channel subfamily K member 4)
- Aldh1a1 (aldehyde dehydrogenase 1 family, member A1)
- Unc80 (unc-80 subunit of NALCN channel complex)
- Opalin (oligodendrocytic myelin paranodal and inner loop protein)
- Cacng2 (calcium voltage-gated channel auxiliary subunit gamma 2)
- Purg (purine-rich element binding protein G)
- Nlgn1 (neuroligin 1)
- Esyt3 (extended synaptotagmin 3)
- Hmgcs1 (3-hydroxy-3-methylglutaryl-CoA synthase 1)
- Sertm1 (serine-rich and transmembrane domain containing 1)
- Kcnip4 (potassium voltage-gated channel interacting protein 4)
- Neurod1 (neuronal differentiation 1)
- Wnt4 (Wnt family member 4)
- Spock3 (SPARC/osteonectin, cwcv and kazal like domains proteoglycan 3)
- Tnnc2 (troponin C2, fast skeletal type)

Gene set: soman 7305 rat GSE13428 sample 2639
Study: GSE13428
